Organism: Homo sapiens
Source: Enrichr library LINCS L1000 Chem Pert
Set type: genes differentially expressed after treatment with a drug or compound
Resource: https://clue.io/

Up-regulated or higher (43):
- AHCYL2 (adenosylhomocysteinase like 2)
- ZP2 (zona pellucida glycoprotein 2)
- CFAP68 (cilia and flagella associated protein 68)
- TM4SF1 (transmembrane 4 L six family member 1)
- ZNF93 (zinc finger protein 93)
- ZNF839 (zinc finger protein 839)
- ZNF84 (zinc finger protein 84)
- L1CAM (L1 cell adhesion molecule)
- APOA1 (apolipoprotein A1)
- APOE (apolipoprotein E)
- ZNHIT1 (zinc finger HIT-type containing 1)
- LOX (lysyl oxidase)
- EPAS1 (endothelial PAS domain protein 1)
- COPZ2 (coat protein complex I subunit zeta 2)
- MRPL24 (mitochondrial ribosomal protein L24)
- IL22RA1 (interleukin 22 receptor subunit alpha 1)
- PPP1R14B (protein phosphatase 1 regulatory inhibitor subunit 14B)
- ZRSR2 (zinc finger CCCH-type, RNA binding motif and serine/arginine rich 2)
- DLEC1 (DLEC1 cilia and flagella associated protein)
- CCR9 (C-C motif chemokine receptor 9)
- HTR5A (5-hydroxytryptamine receptor 5A)
- ATP6V0E1 (ATPase H+ transporting V0 subunit e1)
- ATF1 (activating transcription factor 1)
- ARHGAP19 (Rho GTPase activating protein 19)
- PTK2B (protein tyrosine kinase 2 beta)
- CUL4B (cullin 4B)
- ANAPC5 (anaphase promoting complex subunit 5)
- EIF1AX (eukaryotic translation initiation factor 1A X-linked)
- IL13RA1 (interleukin 13 receptor subunit alpha 1)
- CYP51A1 (cytochrome P450 family 51 subfamily A member 1)
- VPS26C (VPS26 endosomal protein sorting factor C)
- DPYSL4 (dihydropyrimidinase like 4)
- PWP1 (PWP1 homolog, endonuclein)
- ZNRF4 (zinc and ring finger 4)
- LRPAP1 (LDL receptor related protein associated protein 1)
- ZNF365 (zinc finger protein 365)
- FERMT2 (FERM domain containing kindlin 2)
- CEP72 (centrosomal protein 72)
- ZPBP (zona pellucida binding protein)
- NPAS1 (neuronal PAS domain protein 1)
- GFAP (glial fibrillary acidic protein)
- HNRNPH3 (heterogeneous nuclear ribonucleoprotein H3)
- EFCAB11 (EF-hand calcium binding domain 11)

Down-regulated or lower (6):
- ATP2A3 (ATPase sarcoplasmic/endoplasmic reticulum Ca2+ transporting 3)
- ATP8B2 (ATPase phospholipid transporting 8B2)
- FNDC3A (fibronectin type III domain containing 3A)
- GP2 (glycoprotein 2)
- HCG4B (HLA complex group 4B)
- PYGL (glycogen phosphorylase L)

Set: CPC019 PC3 6H-BRD-K82594686-10.0
